# BRD-K83794624_P8624_NPC_24.0_h_10.0_um

Organism: Homo sapiens
Source: Harmonizome dataset LINCS L1000 CMAP Signatures of Differentially Expressed Genes for Small Molecules
Set type: small molecule perturbation
Association: gene-small molecule associations by differential expression of gene following small molecule perturbation
Measurement: gene expression by L1000 assay

Increased expression (94):
CAMK2N1 NRGN TPBG GBP2 IL10RA IGHM SYNE3 SH3YL1 FDX1 IL13RA1 RHOBTB3 BLNK DPP4 EIF4A1 AZU1 PMAIP1 HLA-DQA1 F2RL1 CD44 CCND2 CD9 SERPINB2 KLRB1 1060P11.3 REG1A
CFD ITGB7 DACH1 PRKAR2B CAPN2 ZNF91 F11R PEG3 AREG SLC6A8 S100P STC1 CTSV PPBP MXI1 VNN1 MYOF PERP ZNF331 CRYBG1 CD52 TFPI2 CLEC2B HSPB8 USP10
PCBP2 KRT18 S100A10 VTCN1 PDZK1IP1 TXNIP LOC100505650 CLU PNP RGCC H1-2 MIR22HG TWF1 KLF4 WARS1 MVP CRISP3 GATA3 LGALS3 PLAAT4 PLPP1 CA12 COL15A1 MMP9 MOSPD1
ANPEP EFHD1 MAST3 ANXA4 KRT19 NDRG1 ASAP2 SERPINA1 TRBC1 RBP4 KLF9 LRRC17 AQP3 CLC GEM GNLY ADAMDEC1 RASGRP1 GAGE3

Decreased expression (173):
ABAT ACACA ACOT7 AKR7A2 AKT1 ALCAM ANXA3 APOD ARMCX6 ASCC3 ASCL1 ATP5IF1 B3GNT1 B4GALT1 BCL6 BEX1 BIRC5 BNIP3L BUB3 C2CD5 CALCA CBX5 CCNA2 CD164 CD81
CDC42 CDH2 CDK4 CEMIP2 CHGB CLTC CNOT7 CSRP1 CTBP1 CXCL12 DHCR24 DHCR7 DHX15 DKK1 DLD DLGAP5 DUSP4 DYNC1H1 EBP ECHS1 EIF1AY ELAVL1 EPB41L2 EPHA3 ERG28
ERH ETNK1 FABP5 FABP7 FADS1 FADS2 FDFT1 FGG FKBP3 FLOT2 FSTL1 G3BP1 GAS1 GLOD4 GOLPH3 GPX1 GSTP1 H2AZ2 HNRNPAB HNRNPR ICMT IDI1 IFITM2 IGLL1 ILF3
JPT1 KPNB1 KRT7 LAT2 LBR LDLR LEPR LSM4 LSM6 LYRM4 MAGED1 MAGED2 MAP4K4 MAPT MARCKS MARCKSL1 MCUR1 MED24 MLLT11 MRPL12 MSL1 MSMO1 MTHFD2 NDN NDUFB11
NDUFC1 NDUFS8 NFIL3 NIPSNAP1 NME1 NME4 NNMT NREP NUP62 NUTF2 NXN PAFAH1B3 PAICS PARP1 PCGF2 PCM1 PCNA PEBP1 PGAM1 PPP2R2A PRMT1 PRSS23 PSD3 PSMB1 PTOV1
PUF60 PXMP2 QDPR RBBP4 RETREG3 RPA1 RPS11 SACS SCD SEPTIN11 SET SKIC8 SLIRP SNRPD1 SNRPF SORBS3 SPARC SPOP SREBF1 SRSF3 SRSF9 SYNCRIP TBL1XR1 TCN1 TIMM13
TIMM17B TIMM9 TLE4 TMEM97 TNFRSF10B TOP2A TPI1 TRA2B TRIM28 TUBB TUBB2B TXLNA TYMS UCHL1 UQCR10 USP22 VCAM1 WDR6 WSB1 XPO1 YWHAE ZMYM2 ZNF22
